gamma-Tocotrienol 5282349 human GSE21946 sample 3242
Homo sapiens, Enrichr library Drug Perturbations from GEO

Study: GSE21946
Set type: genes differentially expressed after treatment with a drug or compound
Resource: http://www.ncbi.nlm.nih.gov/geo/

Up-regulated or higher (405):
ABITRAM, ACBD3, ACVR1, ADAM17, ADPRM, AGR2, AHR, AKAP17A, AMOTL2, AMPD1, ANG, ANKMY2, ANKRA2, ANXA1, ANXA3, AQP3, ARF4, ARFGAP3, ARHGAP12, ARL1, ARMCX3, ASNS, ATF2, ATF3, ATF4,
ATF6, ATG101, ATG13, ATG16L1, ATP2B1, ATXN1, BBOF1, BCL10, BCL2L11, BDKRB2, BEST1, BET1, BEX4, BHLHE40, BLOC1S5, BNIP1, BORA, BRWD1, BTN3A2, CADPS2, CALU, CAMTA2, CAST, CBLL1, CBX4,
CCDC186, CCDC59, CCL20, CCN5, CCNA1, CCNG2, CD55, CDK20, CDK2AP2, CDK7, CDKN1B, CDR2, CEBPB, CEBPG, CEMIP, CEP63, CGRRF1, CHAC1, CHIC2, CIRSR, CITED2, CKAP4, CLCN6, CLDN1, CLGN,
CLIP1, CLK1, CNNM2, COPB1, COPB2, COPG1, CPEB3, CREB3, CREB3L2, CRIPT, CRY1, CSGALNACT1, CTAGE9, CTBS, CTSL, CXCL8, CYB561D2, CYP20A1, DCAF17, DDIT3, DDIT4, DDX50, DET1, DKK1, DNAJB4,
DNAJB9, DNAJC10, DNAJC2, DNAJC24, DPYD, DUSP1, DUSP10, DUSP11, DUSP4, DUSP6, DYRK3, DYRK4, EAF2, EDEM1, EDEM3, EDN1, EGF, EGR1, EGR2, EHD4, EIF2AK3, EIF4EBP1, ELF3, ENPP1, ENTPD7,
ERCC5, ERO1B, ESRP1, ETS2, ETV5, EXT1, FAM114A1, FGF13, FHL2, FICD, FKBP11, FKBP14, FLJ42627, FLVCR2, FNDC3A, FNDC3B, FOS, FTSJ1, FZD2, GABARAPL1, GADD45A, GADD45G, GALK2, GARRE1, GARS1,
GATAD1, GDF15, GEM, GFPT1, GLRX, GLT8D1, GNL3, GOLGA4, GOLGA5, GOLGA6L5P, GOLPH3L, GOLT1B, GOSR2, GOT1, GPR87, GPRC5A, GTPBP2, HBP1, HERPUD1, HILPDA, HMGCS1, HMOX1, HRK, HSP90B1, HSPA13,
HSPA5, HSPBAP1, HYOU1, ICA1, IFNGR1, IFRD1, IFT20, IGFBP3, IKZF5, IL6, INHBE, IRF1, IRS2, ISG20, ITCH, ITGB6, JUN, JUNB, KCNE4, KCNMB3, KCTD5, KDELR3, KDM3A, KDM7A, KIAA0513,
KIZ, KLF4, KLF5, KLF6, KLHDC2, KLHL24, KLHL28, KRT81, LARP6, LETMD1, LIN37, LMAN1, LOC100287515, LOC100289109, LOC100507328, LOC100510546, LRIG2, LXN, LZTFL1, MAFF, MAGEH1, MANF, MAOA, MAP1B, MAP1LC3B,
MAP9, MARCHF8, MED8, MEX3C, MGAT2, MIA2, MIR22HG, MITF, MME, MMP1, MMP13, MNT, MPZL2, MSTO1, MTHFD2, MTUS2, MYC, MYO16, NAV2, NCK1, NDEL1, NEAT1, NFIL3, NIBAN1, NR1D2,
NR4A2, NRBF2, NUCB2, NUPR1, OSBP, PAPSS2, PARM1, PCDH8, PCGF1, PCK2, PDGFRL, PDIA4, PDIA5, PDXDC1, PGM1, PGM3, PHLDA1, PIBF1, PIGA, PJA2, PLAC1, PMAIP1, PNRC1, POLR3D, PPM1E,
PPP1R15A, PREB, PRKAB2, PRNP, PRPH, PRRC1, PRSS16, PTPRE, R3HDM2, RAB11FIP1, RAB9A, RBKS, RBM7, REXO2, RFTN1, RGPD6, RGPD8, RHOQ, RIOK2, RIOX2, RNASE4, RND3, RNF113A, RNF41, RPS6KA2,
RWDD2A, S100P, SAT1, SCG2, SDF2L1, SEC16A, SEC23A, SEC23B, SEC24A, SEC24D, SEC31A, SEC61A1, SERP1, SERPINB8, SETX, SIK1, SLC17A5, SLC1A4, SLC2A10, SLC31A1, SLC33A1, SLC38A2, SLC39A14, SLC39A7, SLC3A2,
SLC7A11, SLC7A2, SLC9D1, SLPI, SMCO4, SNHG17, SNHG32, SOX9, SPAG9, SPRY2, SRP19, SSR3, STARD5, STC2, STX3, SUCO, SYBU, SYF2, TAF1A, TBC1D15, TBL2, TCIM, TENT5A, TES, TGDS,
TGFBI, TGIF1, THAP9-AS1, TIMP3, TM4SF1, TMED7, TMEM39A, TMEM41B, TMEM43, TMEM45A, TNFRSF21, TRAPPC2, TRIB1, TRIB3, TRMT11, TSLIG2, TSPYL2, TTC17, TTC33, TUFT1, TULP3, UAP1, UBE2J1, UFL1, UFM1,
UGDH, ULBP2, USP36, VEGFA, WARS1, WDR19, WDR45, WHR1, WIPI1, XIAP, XPOT, YIPF5, ZCCHC8, ZFP36, ZIC1, ZMYM5, ZNF12, ZNF140, ZNF141, ZNF16, ZNF165, ZNF184, ZNF222, ZNF227, ZNF230,
ZNF331, ZNF350, ZNF365, ZNF571, ZNF750

Down-regulated or lower (195):
NOL3, MAT2A, CC2D2B, MCM5, FKBP5, GHR, DKFZP564C152, CXCL12, H3C10, PIK3R1, PAQR4, ISOC1, SCD, KCNJ3, ELOVL6, PASK, POLQ, ABCC5, UGT1A10, FAH, KCNMB4, CTPS1, SLC25A10, EXO1, MYD88,
NHERF1, LOC100510626, TEX14, NELL2, ASCL1, MYLIP, C1orf216, FKBP4, C9orf40, TK1, POP1, ASB9, BRCC3, CCNE2, MEGF9, REEP1, TENT5C, SPC25, ORC1, PPP1R3C, CASP6, H2BC11, SOX11, H2BC8, ACSL3,
CRIP2, GLCE, IL17RB, TCHH, MCM2, P2RY6, SELENBP1, SEPTIN11, PDZK1, HSPA2, CDC7, ACACA, CORO1A, MARCHF3, ABCG1, BARD1, MTARC1, RHOB, ATP8A2, MLLT11, SACS, RALGPS2, SCRIB, ALG6, MYBL1,
GINS2, SGK1, POLE, LYPD1, EED, DNAJA1, NKAIN1, SRSF2, LINC00342, TMEM164, TRIM16, DNMT3B, AOPEP, SIDT1, SREK1IP1, GRIA2, TGIF2, UTP20, SLC4A8, AKT1, TSEN2, BCL11B, CA2, HEATR3, CENPI,
FASN, PSMC3IP, H3C8, ETNK2, PRKY, SOBP, ZFTA, PCYOX1, POF1B, MCM10, MCM4, P2RY2, TRGC2, RASL11B, MSMB, RBM14, RFC5, ACOX2, MCM6, B3GNT1, DLX2, ID2, MT1HL1, ASF1B, AGL,
CDC45, POLA2, ZNF45, EIF5A2, GINS1, SLC26A2, SDC2, DHFR, IGSF3, TMEM47, LOC100506076, CENPB, GRAMD1C, ZBTB1, EFHD2, H2AJ, ID2B, BACE1, AP1S1, RAI14, PNP, GPR39, BRIP1, PYCR3, RET,
GLS2, DPYSL2, SUV39H2, GINS4, SOX3, SKP2, SOAT2, SLC25A1, ENDOD1, GPER1, STC1, ZCCHC10, SMPDL3B, NLRP1, BMP7, POLD1, SLC24A3, GINS3, SNRNP25, TSKU, HELLS, PCDHA10, REN, DTL, OR7E14P,
PIK3R3, H2AC11, H3C7, UGT1A4, SREBF1, IFIT1, FRMD4A, NAT1, ACAT2, ANXA6, WDR76, PRKCD, PDSS1, CLIC3, FGFR4, PCNA, TRIM28, DEGS1, SLC27A3, HRAS
